Gene set: CD1D
Species: Homo sapiens
Database: Harmonizome dataset LINCS L1000 CMAP CRISPR Knockout Consensus Signatures
Description: CD1d molecule. This gene encodes a divergent member of the CD1 family of transmembrane glycoproteins, which are structurally related to the major histocompatibility complex (MHC) proteins and form heterodimers with beta-2-microglobulin. The CD1 proteins mediate the presentation of primarily lipid and glycolipid antigens of self or microbial origin to T cells. The human genome contains five CD1 family genes organized in a cluster on chromosome 1. The CD1 family members are thought to differ in their cellular localization and specificity for particular lipid ligands. The protein encoded by this gene localizes to late endosomes and lysosomes via a tyrosine-based motif in the cytoplasmic tail. [provided by RefSeq, Jul 2008] (NCBI Entrez Gene Database, 912)
Link: https://ncbi.nlm.nih.gov/gene/912
Set type: gene perturbation
Association: gene-gene associations by differential expression of gene A following perturbation of gene B
Measurement: gene expression by L1000 assay

Increased expression (250):
FIS1, MAP7, COPS7A, IMPA2, FGFR3, FASN, KIF20A, GNA11, RXRA, LTF, PBX1, LMO3, SSBP2, HOPX, TMSB15A, GET1, MAOA, CHI3L1, BIRC5, AKR1C3, AUTS2, BTBD3, SELENOP, FXYD6, SFTPA2,
LMNB2, TCF4, KIF1B, PLPP3, LRIG1, HMGB1, CDS1, MPZL2, FOXM1, FAM3C, GSTA4, SLIT2, CIT, GPX3, GRIA2, EFNB2, NUDT11, H2AX, RPS4Y1, EHD2, DLGAP5, SOX11, TGM2, TOP2A, NT5DC2,
NXN, SFTPB, AQP4, COL4A3, RERE, REEP1, NFATC3, ANXA6, CST3, RAPSN, HMGB3, PAFAH1B1, PRMT1, CCNA2, APMAP, MLEC, ENO2, IDH2, OGFOD3, ZNF274, IPO5, SKP2, RBFOX2, TRMT5, PLK1,
BCL2, PRPF19, SDC2, SFTPD, NPY, BCL11A, HPF1, RPA1, PRC1, FBN2, MAGED1, TAF15, KANK2, LRBA, RNASE1, MEX3D, PDAP1, NOVA1, RUFY3, NSD2, AKR7A2, POLR2L, KLHDC3, AURKB, DAPK1,
SCD5, SLC2A4RG, COL1A2, ANP32A, NEK2, TUBB4B, ACTC1, KCNK3, ANP32E, CEP55, SPRY1, BAD, NUSAP1, MET, MANSC1, EXPH5, RAD23B, SRSF1, PTPRD, SCGB1A1, ALDH3A2, PMF1, NUCB1, PSRC1, PTP4A3,
LBR, SNX5, GUCY1B1, GANAB, SFTPC, TMEM106C, NCAPD3, ZBTB38, SLC37A4, FAM30A, TTC3, ICMT, IDO1, RANBP1, AMD1, ELP1, EIF4G3, SUB1, ADGRL3, CRLF1, ME1, LDOC1, ITGAE, EPAS1, TRRAP,
UBE2S, FOCAD, TUBB2A, MEIS2, FUCA1, RAD23A, LMNB1, NUP133, NDUFB6, GNB1, NUCKS1, RUVBL2, PPA2, PRKACA, VSIG4, HS3ST1, GSTA1, RDX, IPO9, RAC3, SMARCA4, YKT6, GNPAT, SPINK2, VBP1,
PRPF8, RRAGA, PPP3CB, RAB27A, CDCA3, COPS4, CETN2, CXCL9, POLD2, MTMR1, HDHD5, DLG1, RBX1, CHKB, SCARA3, RSU1, ARID1A, MTCL1, G6PD, TROAP, CALR, PSIP1, EZH2, LSS, BCAT2,
EPHA4, NEIL3, EFHC2, CA9, TIMELESS, NRGN, RHOA, NELFB, TARDBP, PRMT2, MAP3K5, HDAC6, C1QA, POLE2, ACACA, IFT57, NIPSNAP2, DPY19L2P2, CDC42EP3, CTSK, TLK2, PFN2, CNTNAP2, KCND3, ASF1B,
CLIP3, PPP2R1A, MYO5C, PTMS, ZBTB18, FANCL, CLDN4, KAZN, NCAPD2, CCNF, GNB2, BUB1B, KDELR1, CBX6, TMEM168, ACTL6A, ASPM, GNAS, GLO1, DHCR7, PPP5C, ABHD17A, PON3, SLC1A3, ALDH1A2

Decreased expression (248):
HSPA1A, IFI27, CDKN1A, MT1X, CHAC1, ASS1, CXCL8, ATF3, MT1F, SLC30A1, HSPA6, MT1G, MT1H, INHBA, ISG15, GPR137B, ISG20, HSPH1, CCN2, IFI6, DNAJC12, IFIT3, ZMAT3, HS2ST1, MT2A,
MX1, SCUBE2, ANXA1, S100A10, LGALS3BP, UPP1, MT1HL1, CXCL14, ADGRG2, S100P, CEMIP, THBS2, TRIM22, GREM1, COL10A1, HMOX1, DDIT3, LMCD1, PLAU, CALB1, ELF1, TNFRSF10B, MMP11, COL5A2, THBS1,
RPS27L, RCAN1, IRF7, DHRS2, RRS1, SNAI2, EIF2S3, FABP5, SERPINB2, SPINK1, SAT1, ADIRF, STXBP2, SH3GLB1, POLDIP2, PIP4K2C, GPM6B, RIPK2, LY96, PHLDA1, MXRA5, COL11A1, LXN, CRABP1, MAP1LC3B,
DAXX, HSD11B2, TIPARP, DDX21, LRRFIP1, TCN1, SP100, EVI2A, BIRC3, MFAP3L, PDZK1IP1, RRAGD, LIMS1, ECM1, MX2, HSPA2, MAP4K4, SLC39A8, ACTA2, H2AC6, TFF1, SLC12A2, RABGGTB, IGF1R, DNAJB2,
FSCN1, SERPINB1, MYO1C, TSPAN8, SLC20A1, TFPI2, STK10, REG1A, GCH1, ZNF706, BAMBI, MVP, COQ10B, CXCL12, SCGB2A2, NPY1R, AKIRIN1, PPP1R16B, SAMD9, AQP3, CAST, HSPD1, MDK, SNAP23, PRR13,
IFI44, SERPINA5, PYCARD, LSM5, MMD, SP110, TUBB2B, PIK3CD, CXCL2, CYTIP, MKNK2, GNG5, ABHD4, OASL, CTH, DNAJB1, ATP6V1H, RGS4, CFB, SPATA20, PDCD4, ATP6V0B, CYP27B1, ROBO1, CD55,
LMO2, PPIF, OLFML3, PMAIP1, CFD, GADD45A, PLK3, SKAP2, MT1E, PRPS2, TGIF1, IL7R, CRISPLD2, ZNF281, QPRT, PPP1R15A, HOMER1, PARP12, RELB, CRYAB, HSPE1, RBMS1, SQSTM1, RTCA, CST1,
COG7, ICOS, SERPINE1, RRAGC, FOSL2, SLC18A1, PCSK5, MIR22HG, HACD2, IL1R1, MICB, CTSC, BPHL, KRT14, GARS1, KLF6, IFIT1, XBP1, ID3, RAP1B, NAT1, PTGER4, CCL20, TNIP1, GPX7,
CYP4B1, RAB11FIP1, LINC00623, TCF7, SFRP4, CTSA, ZBTB10, RSAD2, TEX10, EIF5, EGR2, GMDS, CLTB, STC2, G0S2, CA2, GALNT6, OSBPL2, MYO1B, SPATA2L, ZNF91, PSAP, INAVA, BIK, NRBF2,
TXLNA, IFITM1, RSL1D1, RNASET2, H2BC5, PPCS, IFI44L, MARCKSL1, UFM1, USP15, MMP3, STC1, PABPC3, P4HA2, OSBPL9, CRABP2, MYRF, YPEL5, REL, PLIN2, OAS1, SCG5, CXCL3
